# Quantifying Rna-Protein Characterizes Recurrent GSE162366 6

Organism: Homo sapiens
Source: Enrichr library RNAseq Automatic GEO Signatures Human
Set type: genes differentially expressed between conditions of a GEO RNA-seq study

Up-regulated or higher (250):
ABHD10, ACO2, ACSL5, ACTG1, ADAM10, ADGRG6, ADNP2, AGPAT5, AKAP12, ALCAM, ANXA3, AP1AR, AP1S3, AP3S1, AREG, ARHGAP18, ARHGAP29, ARHGEF12, ARL5B, ASPH, ATG12, ATL3, ATP13A3, AVL9, BIRC5,
BMI1, BTG3, BZW1, CAV2, CCNC, CDCP1, CEP20, CERS6, CKB, CLCN3, CLDN4, CLDND1, CLU, CNOT6, COL12A1, CPOX, CRABP2, CTR9, CTSB, CYB5B, CYP51A1, DDHD1, DNAJB4, DOCK9, DPY19L1,
DR1, DSC2, DSE, DSG2, DSP, DUSP5, DYNC1H1, ECI1, EEF1A1, EEF1G, EEF2, EFR3A, EIF3E, EIF4A2, EIF4B, EIF4G2, EPCAM, EREG, ERI1, ERRFI1, EZR, F2RL1, F3, FAT1, FBXO2,
FKBP5, FLNC, FRMD5, FTL, FXR1, GDF15, GLUL, GNAI1, GPD2, GPX4, GRSF1, GSR, H1-0, HBP1, HIPK3, HLA-A, HLA-B, HLA-C, HLA-E, HMGB2, HMGCR, HMGCS1, HNRNPA3, HSPA1B, HSPA5,
HSPB1, ID1, ID3, IDI1, IER3, IGFBP2, IL18, ISG15, ISYNA1, ITGB1, JPT1, JUP, KITLG, KLF10, KLF6, KRT19, KRT8, LAMC2, LAPTM4B, LBR, LGALS3, LIMA1, LLGL2, LRBA, LRRC75A,
LSR, MAGEB2, MAL2, MAN1A1, MAPK1, MET, METTL15, MIB1, MID1IP1, MKNK2, MLF1, MPP7, MSI2, MSMO1, MT-ND3, MT-ND5, MT2A, MTRNR2L1, MTRNR2L12, MXI1, MYC, MYL12A, MYL12B, MYO5B, MYO6,
NDRG1, NIPSNAP1, NLN, NR1D1, NR1D2, NT5E, NTSR1, OAZ1, ODC1, OSBPL8, P4HB, PALLD, PCBP1, PDE4B, PDLIM5, PDP1, PEBP1, PERP, PHLDA2, PLAU, PLIN3, PMAIP1, PPA1, PPP2CB, PPP3CA,
PRKACB, PRKAR1A, PSAP, PTMA, PYCR1, RAB11FIP1, RAP2B, RGS10, RHOB, RHOBTB3, RNF141, RPL13, RPL13A, RPL3, RPL30, RPL36AL, RPL4, RPL5, RPL9, RPLP0, RPS15, RPS2, RPS3A, RPS6KB1, SAT1,
SCAMP1, SEC23A, SEC23B, SEL1L3, SEPTIN10, SERPINH1, SETD7, SETX, SFN, SGPL1, SHTN1, SLC12A2, SLC16A3, SLC38A2, SMARCA5, SMARCD2, SMURF2, SOX4, SQLE, SQSTM1, SSX2IP, STK39, STMN3, SUMO2, TANK,
TCF25, TES, TFPI, TGIF1, TMSB10, TMSB4X, TOB1, TPT1, TRAM1, TRIB1, TRUB1, TSC22D1, TSPAN5, TSPYL1, TUBB2A, UBB, UBE2W, VCAN, WEE1, XRCC4, YES1, ZBTB10, ZBTB20, ZDHHC2, ZNF367

Down-regulated or lower (250):
EIF2B1, ATP8B2, PFAS, SLC2A1, MPRIP, ARL4C, MOSMO, SMC1A, TLN1, FOXM1, ZNF598, COL9A3, NUCB1, AKR1B1, ERAP1, TAGLN2, CTTN, ARHGEF11, G6PC3, SLC20A1, OAS3, CHML, USP22, ALDH1A3, PRSS23,
OAF, XPO7, SF3B3, FKBP10, DDX27, CIZ1, RBM39, AGRN, CTSC, HAUS6, SKIC3, PSME3, NES, FH, AFAP1, MCAM, RBMS1, PMP22, ST3GAL4, TXLNA, NCOR1, URM1, SMC2, AMOTL1, NEDD4L,
MYOF, KIF3C, TMX4, MYBBP1A, SPRY2, SEMA3B, BTBD3, EEA1, RBM10, NF1, LAMA4, TCOF1, LAMB1, TOMM34, PRRC2B, AMIGO2, CLNS1A, NIBAN2, SMARCA2, KIRREL1, WWTR1, TFAP2C, SH2B3, LOXL2, ZCCHC24,
TLE5, ADGRG1, MAP7D1, XPOT, CD59, MICALL1, THBS1, SLC26A2, ILF3, RASSF8, TGFBI, DPYSL3, CHAF1A, SLC39A1, MSN, YWHAE, POLR2F, SF3B4, S100A16, LRATD2, MMP14, SRM, CENPB, ACADVL, TRIM44,
MYO18A, SPARC, GNE, KRT80, ARHGEF1, TIMP3, CSK, KDELR2, GTF2I, SRPRA, PEA15, TSPAN14, FLNA, PYGB, ACTN4, PCBP2, EIF3J, PLAT, ZMYND8, SMARCA4, CRTAP, CAV1, FGFRL1, EPN1, UTP14A,
TRHDE, TBL1X, SERPINE2, S100A11, FOSL1, TNC, CFL1, NFIX, KTN1, CCT5, KDM5C, FLNB, ANKRD52, KIFC3, LAMA5, PLOD3, IL6ST, SH3PXD2A, B4GALT1, LMNA, DARS2, SLC7A1, SH3BGRL3, NETO2, IGF2BP1,
DUSP4, SEMA3A, STOM, FARSA, LARP1, SEC61A1, LAMC1, BCOR, L1CAM, TPM3, DNM1L, HEG1, GPATCH4, DBNL, ADNP, NRP1, TPM1, EFHD2, SPTBN2, IRAK1, CSPG4, NDUFS2, NOL6, ZFP36L2, DOCK4,
GRAMD1B, WARS1, TAF1, RPN2, ACSL3, AP1B1, DNM2, MICAL3, BACE2, SFRP1, ZMIZ1, TRMT112, SLC43A3, MAP4K4, IQGAP3, KMT2C, MAGEA4, F2R, PHLDB1, PA2G4, NUP214, LOXL4, ERBB3, ETV4, ARF3,
SPTAN1, FSTL3, TINAGL1, LIMCH1, RTF1, AXL, UBAP2L, SHC1, HNRNPUL1, NPAS2, MOCOS, BRD4, HDGF, TNS2, SULF2, COL5A2, SLC3A2, BCAR3, ZBTB38, SLCO4A1, SLC7A5, FADS1, ARHGEF2, SREBF1, TGOLN2,
PUM3, RFC3, ANKRD11, NELFCD, TGM2, DENND4B, ETS1, S100A4, KIF11, PLIN2, EIF4G3, SET, FTSJ3, ANP32B, RAI1, VIM, NUCKS1, STK10, ABR, HMGN2, MAP1B, BPNT2, MTCL2, GAPDH, MYO9B

Study: GSE162366
